CPC006 SW620 6H-compound 58-88.8
Homo sapiens, Enrichr library LINCS L1000 Chem Pert

Set type: genes differentially expressed after treatment with a drug or compound
Resource: https://clue.io/

Up-regulated or higher (51):
- RAI14 (retinoic acid induced 14)
- DNTTIP2 (deoxynucleotidyltransferase terminal interacting protein 2)
- AOX1 (aldehyde oxidase 1)
- CFLAR (CASP8 and FADD like apoptosis regulator)
- CALHM2 (calcium homeostasis modulator family member 2)
- DUT (deoxyuridine triphosphatase)
- MRPS16 (mitochondrial ribosomal protein S16)
- REEP5 (receptor accessory protein 5)
- CNOT3 (CCR4-NOT transcription complex subunit 3)
- ARFGEF1 (ARF guanine nucleotide exchange factor 1)
- LDLRAP1 (low density lipoprotein receptor adaptor protein 1)
- EIF4B (eukaryotic translation initiation factor 4B)
- HUS1 (HUS1 checkpoint clamp component)
- FOXD2 (forkhead box D2)
- ADAM28 (ADAM metallopeptidase domain 28)
- PIN1 (peptidylprolyl cis/trans isomerase, NIMA-interacting 1)
- BDH2 (3-hydroxybutyrate dehydrogenase 2)
- EPS8L2 (EPS8 signaling adaptor L2)
- IGF1R (insulin like growth factor 1 receptor)
- RETREG2 (reticulophagy regulator family member 2)
- ENPP1 (ectonucleotide pyrophosphatase/phosphodiesterase 1)
- HDC (histidine decarboxylase)
- KRIT1 (KRIT1 ankyrin repeat containing)
- DUSP3 (dual specificity phosphatase 3)
- L1TD1 (LINE1 type transposase domain containing 1)
- CDC14B (cell division cycle 14B)
- BABAM2 (BRISC and BRCA1 A complex member 2)
- XK (X-linked Kx blood group antigen, Kell and VPS13A binding protein)
- FERMT2 (FERM domain containing kindlin 2)
- L1CAM (L1 cell adhesion molecule)
- OPLAH (5-oxoprolinase, ATP-hydrolysing)
- WWC2 (WW and C2 domain containing 2)
- XPNPEP2 (X-prolyl aminopeptidase 2)
- CARTPT (CART prepropeptide)
- ASRGL1 (asparaginase and isoaspartyl peptidase 1)
- RECK (reversion inducing cysteine rich protein with kazal motifs)
- APMAP (adipocyte plasma membrane associated protein)
- CMPK1 (cytidine/uridine monophosphate kinase 1)
- GAR1 (GAR1 ribonucleoprotein)
- ATP6V0E1 (ATPase H+ transporting V0 subunit e1)
- ADRB2 (adrenoceptor beta 2)
- CNOT8 (CCR4-NOT transcription complex subunit 8)
- ATP6V0C (ATPase H+ transporting V0 subunit c)
- LHCGR (luteinizing hormone/choriogonadotropin receptor)
- AAK1 (AP2 associated kinase 1)
- ARID4B (AT-rich interaction domain 4B)
- MAPKAPK2 (MAPK activated protein kinase 2)
- NOP16 (NOP16 nucleolar protein)
- CPNE3 (copine 3)
- HLA-DRA (major histocompatibility complex, class II, DR alpha)
- PGAM1 (phosphoglycerate mutase 1)

Down-regulated or lower (32):
- ADAMTS8 (ADAM metallopeptidase with thrombospondin type 1 motif 8)
- ADCK2 (aarF domain containing kinase 2)
- ADRB3 (adrenoceptor beta 3)
- ASF1A (anti-silencing function 1A histone chaperone)
- ASPH (aspartate beta-hydroxylase)
- ATOSB (atos homolog B)
- ATRX (ATRX chromatin remodeler)
- ATXN10 (ataxin 10)
- ATXN7L1 (ataxin 7 like 1)
- CCKBR (cholecystokinin B receptor)
- CD40 (CD40 molecule)
- CDK16 (cyclin dependent kinase 16)
- CIZ1 (CDKN1A interacting zinc finger protein 1)
- CLTA (clathrin light chain A)
- CYP1A2 (cytochrome P450 family 1 subfamily A member 2)
- DCAF11 (DDB1 and CUL4 associated factor 11)
- DCAF8 (DDB1 and CUL4 associated factor 8)
- DPYSL4 (dihydropyrimidinase like 4)
- DRD1 (dopamine receptor D1)
- FGA (fibrinogen alpha chain)
- IFT81 (intraflagellar transport 81)
- ITM2B (integral membrane protein 2B)
- KIF18B (kinesin family member 18B)
- KIF22 (kinesin family member 22)
- MVB12B (multivesicular body subunit 12B)
- NPRL3 (NPR3 like, GATOR1 complex subunit)
- OGDH (oxoglutarate dehydrogenase)
- SEC63 (SEC63 protein translocation regulator)
- SHTN1 (shootin 1)
- ZNF10 (zinc finger protein 10)
- ZSCAN12 (zinc finger and SCAN domain containing 12)
- ZYX (zyxin)
